Silenced gene: CCKBR
Species: Homo sapiens
Database: CM4AI KOLF21J CRISPRi Gene Perturbation Atlas, Harmonizome

Up-regulated genes (245):
C19orf38, CRIP1, OR13H1, CIART, PSMG4, RADX, ANKS4B, LHX2, SLC8A3, C13orf46, CSF1R, RHOXF2, TRIM17, CST4, EZHIP, PIP, TLR2, PKD2L1, CCDC172, DNASE1L2, SLC39A1, LPO, TMEM229A, TACR3, TSKS,
SCGB1A1, ZFYVE21, ZNF219, CCT2, MAL, PCDHA3, CXCL13, G3BP2, OR2AG1, TAS2R46, RAG2, EDN1, ASCL5, MORN5, RASA3, LRRC46, CRYBB3, EPPK1, ROPN1B, NFILZ, IL12B, MMGT1, CPO, UNC45B, NLE1,
PRMT9, SERPINA11, CLPP, ARHGEF10, LAT, CAPZB, LCN2, BTNL9, PTGFR, MMP20, LCN10, ZBTB3, SUPT20HL1, GNG8, LY6G5C, NTS, ARMCX5-GPRASP2, ELOA2, SLC25A45, ITGA5, SULT1C4, S100B, TM4SF20, CENPW, PHB1,
NUP153, ZSCAN20, B3GNT8, USP6NL, OR2A7, NXF3, LAMC2, MYOCOS, HMX1, PLVAP, SIGLEC5, PCDH19, UBP1, CRYGB, ADAT3, MYO1A, CYC1, IL1R2, RAB4B, LIX1, OR10AG1, EXTL1, SCGN, PDZD9, TMPPE,
LGI1, ZAP70, PLAAT4, ASGR2, CSAG1, PMIS2, CCT6A, CALHM5, ABCA4, MSI1, NSUN4, STAP1, FABP5, RHEB, ABLIM2, C22orf31, CYP4A11, GDPD3, VCX3A, SMIM31, VSIG10, TNFRSF18, PPP2CA, SIAH3, TMEM116,
CD177, TRIM15, CABP4, DLX2, HAO2, PRAM1, KIF4B, ANTKMT, SLC28A2, UTP23, SLC4A9, SERPINB8, AZI2, LMO2, FCGR2A, FAM219B, UBE2H, KCNK5, ASCL2, CFAP299, CLDN9, IL12A, CHRNA5, KIFBP, MEOX2,
RNF138, YKT6, VAV1, ZFP82, LILRA6, GJB3, TCHH, AR, COA3, NKX6-1, BEST2, ANKRD22, SYTL5, PIRT, PCP2, TERT, YOD1, FAM240C, RPS2, NOSIP, TBC1D3L, RTL5, SNTN, TRIM73, CRYAA,
MCCD1, UBXN10, AKNAD1, FAM216B, GPD1, SLC4A1, IL11, FGF18, SLCO1C1, TM4SF4, DNAJC17, TSPAN9, GLRA3, TBC1D3I, MMP10, KCNH1, CEND1, H1-6, ZMYM3, SLC35D3, CD3D, CYP2J2, PDE6A, VWA7, UBE2U,
FOXC1, CAV3, VSIG1, TRPC5OS, EIF6, PTGS2, RHEX, MNX1, SLC17A7, RUNX3, TNFSF10, ZNF648, APOC2, ARHGAP36, LIPH, HESX1, ZNF804B, ALOX12, DNAJA1, DUSP8, MS4A14, BNC1, GOLGA8K, C2orf68, SLFNL1,
B3GALT2, TUBA1B, NOTCH2NLR, OXER1, CIMIP4, SLC6A20, VMAC, FMOD, OVCH1, MT1X, CACNA2D4, ROM1, ECPAS, VENTX, OR56A1, DPF3, EIF4E1B, KCNN4, FZD1, MAPK11
